Organism: Homo sapiens
Source: Harmonizome dataset Tahoe Therapeutics Tahoe 100M Perturbation Atlas
Set type: drug perturbation
Association: gene-drug perturbation associations by differential expression of gene following drug perturbation
Measurement: gene expression by RNA-seq

Increased expression (100):
- RPS12 (ribosomal protein S12)
- TP63 (tumor protein p63)
- GBE1 (1,4-alpha-glucan branching enzyme 1)
- BIRC3 (baculoviral IAP repeat containing 3)
- RPL37A (ribosomal protein L37a)
- ZDHHC14 (zDHHC palmitoyltransferase 14)
- PSD3 (pleckstrin and Sec7 domain containing 3)
- EIF2AK2 (eukaryotic translation initiation factor 2 alpha kinase 2)
- PLEKHA4 (pleckstrin homology domain containing A4)
- NFKBIA (NFKB inhibitor alpha)
- ZSWIM6 (zinc finger SWIM-type containing 6)
- CXCL8 (C-X-C motif chemokine ligand 8)
- HLA-A (major histocompatibility complex, class I, A)
- SP100 (SP100 nuclear body protein)
- JUN (Jun proto-oncogene, AP-1 transcription factor subunit)
- PARP14 (poly(ADP-ribose) polymerase family member 14)
- IMMP2L (inner mitochondrial membrane peptidase subunit 2)
- VMP1 (vacuole membrane protein 1)
- HLA-B (major histocompatibility complex, class I, B)
- POTEF (POTE ankyrin domain family member F)
- NPAS2 (neuronal PAS domain protein 2)
- BNIP3L (BCL2 interacting protein 3 like)
- CAPRIN2 (caprin family member 2)
- HOMER1 (homer scaffold protein 1)
- TRIM56 (tripartite motif containing 56)
- SDK1 (sidekick cell adhesion molecule 1)
- ENO2 (enolase 2)
- ATP2B4 (ATPase plasma membrane Ca2+ transporting 4)
- B2M (beta-2-microglobulin)
- RPS6 (ribosomal protein S6)
- RPS3 (ribosomal protein S3)
- RPS2 (ribosomal protein S2)
- RPS8 (ribosomal protein S8)
- RPS17 (ribosomal protein S17)
- RPL31 (ribosomal protein L31)
- PDE10A (phosphodiesterase 10A)
- GOLGB1 (golgin B1)
- HDAC9 (histone deacetylase 9)
- WWTR1 (WW domain containing transcription regulator 1)
- DST (dystonin)
- HIVEP2 (HIVEP zinc finger 2)
- RACK1 (receptor for activated C kinase 1)
- MCTP1 (multiple C2 and transmembrane domain containing 1)
- ANGPTL4 (angiopoietin like 4)
- PCDH1 (protocadherin 1)
- SOX9 (SRY-box transcription factor 9)
- DDX41 (DEAD-box helicase 41)
- INTS6 (integrator complex subunit 6)
- TGM2 (transglutaminase 2)
- KCNMA1 (potassium calcium-activated channel subfamily M alpha 1)
- SERPINA3 (serpin family A member 3)
- LOC102724023 (glutamine amidotransferase class 1 domain containing 3B)
- EEF1G (eukaryotic translation elongation factor 1 gamma)
- FTH1 (ferritin heavy chain 1)
- APLP2 (amyloid beta precursor like protein 2)
- CSMD3 (CUB and Sushi multiple domains 3)
- RALGAPA2 (Ral GTPase activating protein catalytic subunit alpha 2)
- EGR1 (early growth response 1)
- GNGT1 (G protein subunit gamma transducin 1)
- IFIH1 (interferon induced with helicase C domain 1)
- HILPDA (hypoxia inducible lipid droplet associated)
- IFI6 (interferon alpha inducible protein 6)
- PLSCR1 (phospholipid scramblase 1)
- P4HB (prolyl 4-hydroxylase subunit beta)
- UBC (ubiquitin C)
- RNF213 (ring finger protein 213)
- EHBP1 (EH domain binding protein 1)
- HIVEP1 (HIVEP zinc finger 1)
- EEF2 (eukaryotic translation elongation factor 2)
- STAT1 (signal transducer and activator of transcription 1)
- LYST (lysosomal trafficking regulator)
- HERC4 (HECT and RLD domain containing E3 ubiquitin protein ligase 4)
- ARFGEF3 (ARFGEF family member 3)
- PRELID2 (PRELI domain containing 2)
- SQSTM1 (sequestosome 1)
- TIMP2 (TIMP metallopeptidase inhibitor 2)
- ZBTB20 (zinc finger and BTB domain containing 20)
- VEGFA (vascular endothelial growth factor A)
- OFD1 (OFD1 centriole and centriolar satellite protein)
- SLCO4A1 (solute carrier organic anion transporter family member 4A1)
- FOS (Fos proto-oncogene, AP-1 transcription factor subunit)
- ACAP2 (ArfGAP with coiled-coil, ankyrin repeat and PH domains 2)
- MYCBP2 (MYC binding protein 2)
- WDR27 (WD repeat domain 27)
- MTHFD1L (methylenetetrahydrofolate dehydrogenase (NADP+ dependent) 1 like)
- TNS3 (tensin 3)
- MCL1 (MCL1 apoptosis regulator, BCL2 family member)
- BICD1 (BICD cargo adaptor 1)
- HLA-E (major histocompatibility complex, class I, E)
- LRRC49 (leucine rich repeat containing 49)
- OAS3 (2'-5'-oligoadenylate synthetase 3)
- RAD51B (RAD51 paralog B)
- OPTN (optineurin)
- ECE1 (endothelin converting enzyme 1)
- ZNF638 (zinc finger protein 638)
- PMEPA1 (prostate transmembrane protein, androgen induced 1)
- EIF4G1 (eukaryotic translation initiation factor 4 gamma 1)
- TTC3 (tetratricopeptide repeat domain 3)
- BRD2 (bromodomain containing 2)
- SERPINE1 (serpin family E member 1)

Decreased expression (100):
HSPA5, PTMA, HSP90B1, GAPDH, VIM, TMSB4X, ERO1A, TMSB10, CANX, PABPC1, AHNAK, GPRC5A, DLG1, RAI1, TM4SF1, PGK1, CENPF, APP, NPM1, RBM39, SLC38A2, ERRFI1, ACTG1, TPT1, KDM3A,
NUCKS1, ZNF217, WSB1, ADGRG6, PRKDC, ARL6IP1, SRGAP1, HNRNPA2B1, TMEM123, TOP2A, SPAG9, NAMPT, OGA, YWHAZ, PPP2R2A, TRA2A, WDR45B, ZNF292, TRIP12, KHDRBS1, MAP1LC3B, MARCHF6, GCNT2, ANLN, RTN4,
GARS1, SLC25A36, RPL35A, SRPK2, PUM2, HNRNPH1, XPO1, AFF4, YWHAQ, CALR, CSDE1, MATR3, YBX1, EIF4A1, VDAC1, CALM2, SYNCRIP, ARID4B, HIF1A, ITGB1, ANXA2, DYNC1H1, YBX3, UBR5, FUS,
TOP1, SRGN, AP3B1, KPNB1, POLR2A, MT1X, HNRNPK, HNRNPU, ZMYM2, RPS24, S100A10, EIF1, MTF2, OLA1, NCOR1, AP2B1, RLF, PDIA3, HMGB2, YWHAE, SMURF2, STRN3, STAG2, TNPO1, FXR1

Set: Tomivosertib_MIA PaCa-2
Tomivosertib perturbation in MIA PaCa-2 cell line (Tahoe Therapeutics)
